aciclovir-2044
Homo sapiens, Harmonizome dataset CMAP Signatures of Differentially Expressed Genes for Small Molecules

Set type: small molecule perturbation
Association: gene-small molecule associations by differential expression of gene following small molecule perturbation
Measurement: gene expression by microarray

Increased expression (99):
NAA50, TTC3, GUSBP3, ITM2B, HUS1, PELP1, CYB561, CA14, SERPINI2, NPTXR, TANK, TAX1BP1, TRIM14, CR1, VPS13A, CTNNBIP1, RNASE6, VAV3, GDPD3, AQP8, SEC23B, F3, SHFL, DEDD, OLFM1,
SLC4A7, TIA1, RPS2, PTPRA, EPX, PRELID3B, FBXO5, GTF2F2, NUP214, ART1, MICALL1, PKNOX2, CEACAM5, ACSL4, BMAL1, MUC5AC, EPS8L3, BLTP1, ZNF518A, TJP2, ATG13, HTATIP2, SON, MTMR2, EID1,
NACA4P, KRIT1, TFE3, MANSC1, GML, RP2, YIPF4, CCR1, RPL7, MPHOSPH9, MOB3B, TTF2, DCPH1, DBT, CAST, ADK, SCAMP1, ABHD18, CCPG1, ZNF614, HLA-F, SYMPK, CLCN3, CDK10, YWHAQ,
SEC24D, PTP4A1, LAMP2, DTX2P1-UPK3BP1-PMS2P11, C4BPA, SLC11A1, EIF5B, BLZF1, CLCC1, ABHD3, MAGOHB, ATP2B1, GPR12, CER1, LY6G6C, RPS6KB1, TRABD, CTSS, SDHAF3, RNF31, ASPH, RNF144A, DOK5, DENND4A

Decreased expression (100):
ACP6 ADRB2 AEN AP3M2 ARF5 ATF7IP2 ATG2A AXIN1 BATF BBC3 BCL7C C1orf54 C6orf47 CCDC88C CD151 CDK6 CDKN1A CEP85 CLPB COPS7B CPNE1 CPTP DDX54 DZANK1 FOXK2
FUZ GDAP2 GLB1L2 GMPPB GSDMD H1-4 HRAS IFIT2 IGKV1D-13 IMP3 INA INO80D JMJD4 KIFAP3 KIZ LIMD2 LIN7A MAFB MAGEF1 MAN2B2 MAPK3 MECR MICALL2 MNS1 MTHFS
MUC2 MUTYH NEU1 NPM3 NUBP2 NVL OSGEP OVGP1 PARM1 PCSK7 PDP1 PHLDA3 PIGH PIGR PIK3C2B PKN1 PLP2 PMEL QPRT RBM47 RCC1L RNF141 RNF220 SCN10A SEC31B
SELENOW SLC25A22 SLC28A3 SLC9A1 SNX6 SPX SRRD SYNGR2 TAF12 TAF15 TEX30 TGFB3 TLCD3A TMBIM1 TMEM214 UBXN6 USB1 WBP2 WDR13 WDR41 YIPF1 ZC3H12A ZKSCAN3 ZNF230 ZNF529
